# Srp55-Regulated Network Beta Survival GSE98485 1

Organism: Homo sapiens
Source: Enrichr library RNAseq Automatic GEO Signatures Human
Set type: genes differentially expressed between conditions of a GEO RNA-seq study

Up-regulated or higher (250):
NKD1, GAP43, ZNF92, PNRC2, PTPRK, SOX11, RAD18, OSBPL11, ZNF519, IGFBPL1, PRICKLE1, ZNF530, GALNT3, SLBP, IGFBP5, GREM1, SCN7A, CDC6, LIN28B, CHAF1A, QKI, SLAIN1, TUBB2B, C11orf71, C2CD4A,
AC090094.1, TMEM237, TPH2, LAMP1, AFF3, CENPP, ZNF714, FANCI, KCTD12, CHD7, ZNF367, ZNF711, ZNF138, ABHD5, BLOC1S1, PKIA, TP53INP2, NEMP1, TMEM87A, ENPP5, ARHGAP28, PCDHB3, GXYLT1, TMEM170B, PPAT,
MAPK6, MYBL1, ZNF618, RFC4, PDE1A, GINS4, DNA2, ST3GAL5, USP2, PLIN5, SLC43A3, CHEK1, PMAIP1, NEDD4, WASF3, CHODL, EIF4EBP2, RAPGEF5, CNTNAP2, COL5A1, RCAN2, NANOS1, BRCA1, TUBA1A, CTD-2116N17.1,
HES6, CDC25A, SLC16A2, ODAD2, SCGN, CXCL11, PXDN, KIF23, MARCHF3, ZNF93, RNF38, CENPO, CCDC198, RMI2, ATAD5, ZNF300, TES, ATP1A3, NUDT10, LGI2, COMMD4, SGCD, RBP1, RAP2B, DCLRE1B,
PUDP, PAX4, STT3B, CENPN, DCX, ZNF681, DOCK4, MEX3B, BNC2, AC011043.1, CDK5R1, ZNF91, PABPC4, DTL, ADAMTS5, TNP1, SULF1, LYPD5, MAP2, AMMECR1, EMB, MAPKAP1, CEP72, ROR1, UBXN2B,
DNAJC9, SERTM2, FREM2, WDR76, TMSB4Y, RSPRY1, MATN2, EPHA4, DESI2, MCM5, FABP5, TMPOP2, CACNA2D1, CTD-2561J22.2, RBL1, CEP128, RFC3, MAMLD1, GEMIN8P4, NRGN, LAMP3, ZCCHC24, JPT1, GGCT, ANAPC15,
SLC25A53, PPIH, ERI1, HEPACAM2, PDE4B, FAM111B, MCM4, RIMKLA, CCDC88A, PEG10, PCDHB5, LRRC59, GINS2, GALNT5, ROBO2, ZNF101, BTN2A2, ELAVL2, ZWILCH, ASPH, CALU, MYBL2, GPR137C, E2F7, MIS18A,
COL5A2, PANX1, HERC5, RIMS4, ST6GALNAC3, ZBTB18, ATF3, CFL2, ALCAM, TTC3, CENPU, VANGL2, CBLN2, SYNPR, RBBP8, DSC2, UBAC1, SPAG9, PGM2L1, LSM3, GRM2, ZNF718, M6PR, E2F1, H1-2,
RP11-722G7.1, TCF4, LRRC8A, REXO2, ZNF107, MYT1L, MYB, MOSPD1, POU6F2, CABLES2, BTN2A1, ANTXR1, RTN4, KCTD16, FUT4, SOX6, LMO3, STC2, NCEH1, PLPPR1, MRS2, RADX, ANKS1B, CACNG5, DHFR,
PCLAF, KPNA5, REEP1, MYOM1, PCDH10, C11orf87, PSAT1, TSPAN2, TIFA, KIAA0040, MMD, SCN3A, CDCA7L, CLSPN, XRCC2, HAUS8, FOXA1, TCERG1, KCNA3, SORBS2, UMAD1, ZNF680, ZNF100, GREB1L, FNDC5

Down-regulated or lower (250):
DCTD, FAM219B, P2RX4, DCAF11, ABCC8, DGKE, MOGS, SKIC8, ARMH3, KCTD10, NPR1, MTDH, ARL10, ACTR6, TACO1, SPATA13, LETMD1, UBE2G2, EEF1AKMT3, SREBF2, RFFL, WIPF2, SCP2, SLC67A1, NOAZFP,
MFAP3, CFDP1, GYG1, SCARB2, RXRA, RPLP0, PCCB, SMIM7, MRPS27, DCP1A, SLC25A43, AP3M2, SLC37A4, VAX2, TOMM6, PRNP, COX14, METTL27, RGS14, XPC, LAMB3, RASSF4, BBS12, APEH, MCFD2,
SELENOT, NPC1L1, SLC15A1, ARFGAP2, TMEM37, EIF3I, FECH, DDX56, PLAAT3, CBFB, CEP57, CCDC33, INIP, ARPIN, NARS1, CD59, STYXL1, RNPEP, EPHA10, SEC14L5, SIDT2, ITPRID2, KCTD5, CGB7, TEX261,
VDAC2, WDFY1, MC1R, NECAP1, TPP1, SSPOP, ACADM, ARL2BP, CTDSP2, THRA, TMEM150A, BNIP3L, RCBTB1, ARMC8, ANKS1A, FGD1, LARP4, TRIP4, NFIX, SORL1, SLC6A19, RPL15, TMED4, BRK1, SLC35C1,
CREG1, SEMA3B, ERGIC1, SPTY2D1, TRIM4, VMA12, BATF2, ABHD14B, SRSF6, GTF2H3, FAM91A1, MMP11, NUDT21, KDSR, SPIRE1, NCOR1, RPL7L1, VWA1, HEBP2, GOT2, P4HA2, DHTKD1, CYP2U1, EXD2, HERC3,
VIL1, TBCE, VCPKMT, RAB2B, SPATA20, GSTZ1, PSMA4, DNAJC10, IAH1, B4GALT6, C1RL, IL17RA, GLYCTK, TMEM164, HSD3B7, GM2A, KREMEN1, SLC7A9, ICA1L, MGAT5, PRELID1, ACAD10, CLIP1, PPP1R15B, CR392000.1,
CCDC187, SPR, WDR26, COPB2, NTNG2, TM7SF2, PIGV, SGSM1, NEMP2, SAR1B, NKAPD1, DAP3, ERI3, NOC2L, PDCD2, TRIM52, SLC35A2, ITPKA, FKBP9, MNAT1, TMTC2, MTLN, TBCK, NADK2, TOR1AIP1,
SLC26A11, ZMAT2, FAM234B, TBC1D5, CPT2, GLG1, ACY1, AQP3, HMGCL, ACBD6, DTWD2, RPL7, RHOBTB1, COQ5, MTPN, VWA7, JOSD1, MON2, ERBB3, TM2D2, MAK16, PPT2, UNC45A, ATOSB, VMA21,
STAT3, DDX18, WNK4, AP3S2, TMLHE, ANK1, ATAD3C, NAA40, CDH16, CMTM6, CAPN1, RALB, EML2, TMEM8B, MFN1, CIDEB, HPCAL1, BSDC1, MAGED2, SIRT2, MLYCD, PRICKLE4, PRKAA1, COX11, COX15,
P3H4, CRAT, C1orf116, SAMD5, OGT, RPS26, MIMS2, IFNGR2, PKN2, SLC9A2, TXNDC5, TPD52L2, CRELD1, ORAI3, BCL2L2, MIF4GD, SEPTIN12, GTF2IP1, SLC10A3, ZBED4, MAP3K9, GDAP1, SZRD1, SCN3B, COX7A2L

Study: GSE98485
